Gene set: CRCGN010_HEPG2_24H:N17
Species: Homo sapiens
Database: Harmonizome dataset Carcinogenome Chemical Perturbation Carcinogenicity Signatures
Description: cupferron 2.49 um perturbation at 24 h in HEPG2 (Carcinogenome)
Set type: small molecule perturbation
Association: gene-small molecule perturbation associations by differential expression of gene following small molecule perturbation
Measurement: gene expression by L1000 assay

Increased expression (17):
PPARG, ABCC5, AGL, CXCL2, BZW2, CHN1, MAMLD1, NOSIP, STK10, CDPF1, CHMP6, MTERF3, CCNF, PSMB10, PRKCH, LOC122526780, VAV3

Decreased expression (20):
CDC20, ZNF586, OXA1L, PPP2R3C, CCNB2, NT5DC2, CRELD2, FIS1, LOC124907782, DSG2, LDHD, HERPUD1, DNAJA3, PECR, PEG10, WASHC4, ST6GALNAC2, MAP4K4, NGRN, PRPF4
